Organism: Homo sapiens
Source: Enrichr library LINCS L1000 Chem Pert
Set type: genes differentially expressed after treatment with a drug or compound
Resource: https://clue.io/

Up-regulated or higher (119):
- ID4 (inhibitor of DNA binding 4)
- IFFO1 (intermediate filament family orphan 1)
- ADRA1A (adrenoceptor alpha 1A)
- FRMPD1 (FERM and PDZ domain containing 1)
- MLEC (malectin)
- PPFIBP2 (PPFIB scaffold protein 2)
- PCLAF (PCNA clamp associated factor)
- PKIG (cAMP-dependent protein kinase inhibitor gamma)
- HTR5A (5-hydroxytryptamine receptor 5A)
- KRT31 (keratin 31)
- WNT7A (Wnt family member 7A)
- SPICE1 (spindle and centriole associated protein 1)
- PYGL (glycogen phosphorylase L)
- ALDOC (aldolase, fructose-bisphosphate C)
- PGAM1 (phosphoglycerate mutase 1)
- CPD (carboxypeptidase D)
- CLCNKB (chloride voltage-gated channel Kb)
- TCF12 (transcription factor 12)
- GM2A (ganglioside GM2 activator)
- PSAP (prosaposin)
- DPF2 (double PHD fingers 2)
- PPIA (peptidylprolyl isomerase A)
- RREB1 (ras responsive element binding protein 1)
- EXT1 (exostosin glycosyltransferase 1)
- IL16 (interleukin 16)
- POU3F2 (POU class 3 homeobox 2)
- APEH (acylaminoacyl-peptide hydrolase)
- NRXN2 (neurexin 2)
- TANC2 (tetratricopeptide repeat, ankyrin repeat and coiled-coil containing 2)
- ZNF83 (zinc finger protein 83)
- ZNF839 (zinc finger protein 839)
- INO80B (INO80 complex subunit B)
- TIMP3 (TIMP metallopeptidase inhibitor 3)
- KCNA2 (potassium voltage-gated channel subfamily A member 2)
- MAPRE3 (microtubule associated protein RP/EB family member 3)
- ADGRG1 (adhesion G protein-coupled receptor G1)
- WSB2 (WD repeat and SOCS box containing 2)
- FBLN2 (fibulin 2)
- YME1L1 (YME1 like 1 ATPase)
- CHAC1 (ChaC glutathione specific gamma-glutamylcyclotransferase 1)
- JMJD7 (jumonji domain containing 7)
- HUS1 (HUS1 checkpoint clamp component)
- ZWINT (ZW10 interacting kinetochore protein)
- CEP104 (centrosomal protein 104)
- IQSEC3 (IQ motif and Sec7 domain ArfGEF 3)
- CD3G (CD3 gamma subunit of T-cell receptor complex)
- FBXO9 (F-box protein 9)
- NRP1 (neuropilin 1)
- CD4 (CD4 molecule)
- BLTP2 (bridge-like lipid transfer protein family member 2)
- DTNA (dystrobrevin alpha)
- TAF6 (TATA-box binding protein associated factor 6)
- ATP6V0C (ATPase H+ transporting V0 subunit c)
- WSB1 (WD repeat and SOCS box containing 1)
- CEP76 (centrosomal protein 76)
- KDM5B (lysine demethylase 5B)
- SYNRG (synergin gamma)
- HAVCR1 (hepatitis A virus cellular receptor 1)
- ZNRF4 (zinc and ring finger 4)
- COCH (cochlin)
- CLIP1 (CAP-Gly domain containing linker protein 1)
- IGFALS (insulin like growth factor binding protein acid labile subunit)
- TCEAL4 (transcription elongation factor A like 4)
- TAPBPL (TAP binding protein like)
- MARS1 (methionyl-tRNA synthetase 1)
- TAOK2 (TAO kinase 2)
- NPAS2 (neuronal PAS domain protein 2)
- PRPF18 (pre-mRNA processing factor 18)
- OSBPL7 (oxysterol binding protein like 7)
- PATJ (PATJ crumbs cell polarity complex component)
- PTPN22 (protein tyrosine phosphatase non-receptor type 22)
- TGFB1 (transforming growth factor beta 1)
- PPP2R5D (protein phosphatase 2 regulatory subunit B'delta)
- LMO4 (LIM domain only 4)
- SHTN1 (shootin 1)
- KCTD12 (potassium channel tetramerization domain containing 12)
- YIPF1 (Yip1 domain family member 1)
- IFT81 (intraflagellar transport 81)
- POLR1HASP (POLR1H antisense, pseudogene)
- IGF1R (insulin like growth factor 1 receptor)
- SOS2 (SOS Ras/Rho guanine nucleotide exchange factor 2)
- RTN3 (reticulon 3)
- CCNE2 (cyclin E2)
- ITGA2B (integrin subunit alpha 2b)
- PTMA (prothymosin alpha)
- IL22RA1 (interleukin 22 receptor subunit alpha 1)
- NPEPL1 (aminopeptidase like 1)
- MTF2 (metal response element binding transcription factor 2)
- KNG1 (kininogen 1)
- TCF3 (transcription factor 3)
- BRD3OS (BRD3 opposite strand)
- CCND1 (cyclin D1)
- ARID4B (AT-rich interaction domain 4B)
- ITGB1BP1 (integrin subunit beta 1 binding protein 1)
- ITPR1 (inositol 1,4,5-trisphosphate receptor type 1)
- ITGA4 (integrin subunit alpha 4)
- IGHM (immunoglobulin heavy constant mu)
- NPRL3 (NPR3 like, GATOR1 complex subunit)
- REEP4 (receptor accessory protein 4)
- KBTBD11 (kelch repeat and BTB domain containing 11)
- CTSL (cathepsin L)
- KIF17 (kinesin family member 17)
- ITGB5 (integrin subunit beta 5)
- TM4SF1 (transmembrane 4 L six family member 1)
- ATP2A3 (ATPase sarcoplasmic/endoplasmic reticulum Ca2+ transporting 3)
- GABPB1 (GA binding protein transcription factor subunit beta 1)
- TM6SF1 (transmembrane 6 superfamily member 1)
- HNRNPA3 (heterogeneous nuclear ribonucleoprotein A3)
- HUNK (hormonally up-regulated Neu-associated kinase)
- JUN (Jun proto-oncogene, AP-1 transcription factor subunit)
- ITGBL1 (integrin subunit beta like 1)
- TALDO1 (transaldolase 1)
- RPA1 (replication protein A1)
- TCP10L3 (t-complex 10 like 3 (pseudogene))
- NBR1 (NBR1 autophagy cargo receptor)
- GPATCH8 (G-patch domain containing 8)
- CCL2 (C-C motif chemokine ligand 2)
- HNF4A (hepatocyte nuclear factor 4 alpha)
- LDLRAP1 (low density lipoprotein receptor adaptor protein 1)

Down-regulated or lower (77):
- ABCF3 (ATP binding cassette subfamily F member 3)
- ABCG4 (ATP binding cassette subfamily G member 4)
- ACADL (acyl-CoA dehydrogenase long chain)
- ACSBG1 (acyl-CoA synthetase bubblegum family member 1)
- ADCK2 (aarF domain containing kinase 2)
- ADGRB1 (adhesion G protein-coupled receptor B1)
- ADGRB3 (adhesion G protein-coupled receptor B3)
- ADSS2 (adenylosuccinate synthase 2)
- AGPAT4 (1-acylglycerol-3-phosphate O-acyltransferase 4)
- AKR1C1 (aldo-keto reductase family 1 member C1)
- ALDH6A1 (aldehyde dehydrogenase 6 family member A1)
- AMZ2 (archaelysin family metallopeptidase 2)
- AP1M2 (adaptor related protein complex 1 subunit mu 2)
- APBB2 (amyloid beta precursor protein binding family B member 2)
- APOOL (apolipoprotein O like)
- ARRB2 (arrestin beta 2)
- ASAP3 (ArfGAP with SH3 domain, ankyrin repeat and PH domain 3)
- ASGR2 (asialoglycoprotein receptor 2)
- ATP6V0A2 (ATPase H+ transporting V0 subunit a2)
- ATRX (ATRX chromatin remodeler)
- ATXN7L1 (ataxin 7 like 1)
- B3GALT1 (beta-1,3-galactosyltransferase 1)
- B3GAT1 (beta-1,3-glucuronyltransferase 1)
- BABAM2 (BRISC and BRCA1 A complex member 2)
- BAHD1 (bromo adjacent homology domain containing 1)
- BIRC2 (baculoviral IAP repeat containing 2)
- BLK (BLK proto-oncogene, Src family tyrosine kinase)
- BTC (betacellulin)
- CCDC25 (coiled-coil domain containing 25)
- CCDC33 (coiled-coil domain containing 33)
- CCDC92 (coiled-coil domain containing 92)
- CD24 (CD24 molecule)
- CDH2 (cadherin 2)
- CEACAM5 (CEA cell adhesion molecule 5)
- CEP135 (centrosomal protein 135)
- CEP85 (centrosomal protein 85)
- CERS4 (ceramide synthase 4)
- CIB2 (calcium and integrin binding family member 2)
- CNTNAP1 (contactin associated protein 1)
- COL8A1 (collagen type VIII alpha 1 chain)
- CPNE6 (copine 6)
- CPS1 (carbamoyl-phosphate synthase 1)
- CPS1-IT1 (CPS1 intronic transcript 1)
- CYP3A43 (cytochrome P450 family 3 subfamily A member 43)
- DEPDC1 (DEP domain containing 1)
- DHRS2 (dehydrogenase/reductase 2)
- DKK3 (dickkopf Wnt signaling pathway inhibitor 3)
- DNAH17 (dynein axonemal heavy chain 17)
- DNAJC4 (DnaJ heat shock protein family (Hsp40) member C4)
- DPYD (dihydropyrimidine dehydrogenase)
- DSCR4 (Down syndrome critical region 4)
- DYNC2LI1 (dynein cytoplasmic 2 light intermediate chain 1)
- EHD1 (EH domain containing 1)
- EPHA7 (EPH receptor A7)
- ESRRA (estrogen related receptor alpha)
- ESS2 (ess-2 spliceosome associated protein)
- F7 (coagulation factor VII)
- FAM163A (family with sequence similarity 163 member A)
- FXR1 (FMR1 autosomal homolog 1)
- GOLPH3L (golgi phosphoprotein 3 like)
- GP9 (glycoprotein IX platelet)
- HCG4 (HLA complex group 4)
- HHEX (hematopoietically expressed homeobox)
- HSD17B12 (hydroxysteroid 17-beta dehydrogenase 12)
- IGL (immunoglobulin lambda locus)
- IKBKE (inhibitor of nuclear factor kappa B kinase subunit epsilon)
- IL1R1 (interleukin 1 receptor type 1)
- PRB1 (proline rich protein BstNI subfamily 1)
- PSMC6 (proteasome 26S subunit, ATPase 6)
- PTGS1 (prostaglandin-endoperoxide synthase 1)
- PUM2 (pumilio RNA binding family member 2)
- PVRIG (PVR related immunoglobulin domain containing)
- RAB27A (RAB27A, member RAS oncogene family)
- SEC22B (SEC22 homolog B, vesicle trafficking protein)
- SIRT5 (sirtuin 5)
- TOR1A (torsin family 1 member A)
- WDR26 (WD repeat domain 26)

Gene list: CPC016 A549 6H-pd 160170-10.0
